Mouse Forebrain Cholinergic Neuron Markers PMID19013282
Homo sapiens, Enrichr library HDSigDB Human 2021

Study: PMID:19013282
Set type: gene signatures collected for Huntington's disease research
Resource: https://www.hdinhd.org/

Genes (1025):
ABCA7, ABCC10, ABHD11, ABHD18, ACADL, ACCS, ACHE, ACLY, ACYP2, ADAMTS10, ADCK2, ADCY2, ADCY8, ADGRF5, AEN, AGTR1, AGTRAP, AIP, AKIP1, ALG14, ALG9, AMIGO1, AMIGO2, ANAPC10, ANAPC11,
ANGPT4, ANKRD12, ANKRD13C, ANKRD2, ANKRD42, ANTKMT, ANXA5, AOPEP, AP2S1, APIP, APOA2, APTX, ARAF, ARF6, ARHGAP12, ARHGDIG, ARL16, ARL6IP4, ARMCX6, ASAP1, ASB1, ASB18, ASB2, ATE1, ATG9A,
ATG9B, ATP13A3, ATP1B3, ATP5ME, ATP5MF, ATP5MJ, ATP5PO, ATP6V0B, ATP6V1B2, ATP6V1G1, ATP8B3, AUP1, AURKAIP1, B3GAT3, B4GALNT4, BAG1, BAX, BCAS2, BCOR, BEST1, BET1, BIRC3, BLOC1S6, BMERB1, BOLA2,
BOLA2B, BOLA3, BORCS6, BORCS8, BORCS8-MEF2B, BRD9, BRDT, BRI3, BSCL2, CABP7, CACNA1H, CACNB3, CALM1, CALM2, CALM3, CAPN10, CAPNS1, CAPNS2, CASP1, CBFB, CCBE1, CCDC107, CCDC124, CCDC127, CCDC159,
CCDC192, CCL17, CCNY, CD164L2, CD40, CD44, CD55, CD79A, CDA, CDADC1, CDC25A, CDC50A, CDH13, CDH15, CDKN1A, CDKN3, CDPF1, CDS2, CEACAM21, CEBPZOS, CELA3A, CELA3B, CEND1, CENPL, CENPM,
CENPS, CENPS-CORT, CENPW, CEP112, CERS4, CES5A, CFTR, CGGBP1, CGREF1, CHCHD1, CHCHD3, CHD6, CHM, CHML, CHP1, CIAPIN1, CIB2, CILP, CISD3, CIT, CKAP4, CKS1B, CLCN6, CLGN, CLPP,
CMAS, CMC1, CMC2, CMPK1, CMSS1, COA5, COLEC11, COMMD7, COMMD9, COPRS, COPS7A, COQ7, CORO2A, COX14, COX16, COX19, COX20, COX6A2, CPNE4, CPNE8, CPTP, CRABP1, CRABP2, CRHR1, CSF1,
CSTB, CTBP2, CTHRC1, CTNNBIP1, CTXN2, CUTA, CXCL14, CYB561D2, CYB5R1, CYB5R3, CYGB, CYP20A1, CYP39A1, CYP4F3, CYP51A1, CYTH1, CYTH2, CZIB, DAPL1, DCAF7, DCTN4, DCUN1D5, DDAH1, DENND6A, DENR,
DGCR6, DGCR6L, DGKK, DHCR24, DHPS, DLEU7, DLL3, DNAH11, DNAJC2, DNASE1L1, DNLZ, DOHH, DPM2, DPPA5, DR1, DRC8, DSCAM, DUSP15, DUSP26, DUSP28, DUT, DYDC2, DYNLL2, DYNLT3, EBF4,
ECD, ECE2, ECEL1, EDEM1, EEF1AKMT1, EEF1AKMT2, EEF1E1, EFCAB10, EGFL7, EHBP1L1, ELAVL2, ELFN1, ELOC, ELOF1, ELP5, EMB, EMC6, EMC9, EME2, ENDOD1, ENHO, ENO3, ENTPD5, EPHA5, ERGIC1,
ERGIC3, ETFRF1, EXOC6, F2R, FABP3, FADS3, FAIM, FAM111A, FAM131C, FAM156A, FAM156B, FAM174B, FAM177A1, FAM220A, FAM220BP, FAM221A, FAM229B, FAM3A, FANCD2, FANCL, FAR1, FBXL21P, FBXO42, FBXO9, FCHSD1,
FDPS, FGF1, FGGY, FHIT, FJX1, FKBP1B, FKBPL, FLOT1, FLVCR1, FLYWCH2, FNTA, FRZB, FSTL5, FUCA1, FUNDC2, FXYD2, FXYD6, FXYD6P3, GAL, GALNT18, GALNTL6, GALR3, GATD1, GBX2, GCAT,
GCH1, GCHFR, GDE1, GDNF, GEMIN7, GET1, GET4, GFER, GGACT, GGCT, GHITM, GINS2, GLIPR1, GLRA2, GLRX2, GMDS, GMNN, GNA13, GNB1L, GNG2, GNG4, GNPDA2, GNPNAT1, GOSR2, GPAA1,
GPATCH4, GPN2, GPR176, GPR45, GPX2, GPX3, GPX4, GREM1, GRTP1, GSC2, GSG1L, GTPBP6, GYG1, H2AC18, H2AC19, HAUS4, HAUS8, HBE1, HBG1, HBG2, HCFC1R1, HCN3, HCRTR1, HEBP2, HECW1,
HES6, HFE, HIGD1A, HINT3, HJV, HM13, HNF1A, HOPX, HPCAL1, HPS6, HRH1, HSD17B12, HSPA12B, HSPB1, HSPB8, HSPE1, HTATIP2, HTR1A, HYI, IAH1, IDH3B, IDNK, IER3, IFI35, IFTAP,
IGHM, IL13RA1, IL1R2, IL34, INAFM1, INCA1, INPP4B, INSIG1, INSIG2, INSRR, IP6K2, ISCA2, ISCU, ISL1, ITGA3, ITGAE, ITGB1, ITGB3BP, JAG2, JMJD4, JMJD7, JPT1, KANK4, KANSL2, KAT5,
KCMF1, KCNC2, KCNK12, KCNMB2, KCNU1, KCTD6, KISS1R, KIZ, KLF6, KLHDC8A, KLHDC8B, KLHL8, KLRG1, KMT5C, KNOP1, KRT19, KRTCAP2, LAMTOR2, LBHD1, LCE3A, LCE3B, LCE3C, LCE3D, LCE3E, LDOC1,
LEPROTL1, LHFPL5, LHX8, LIMK2, LINC02210-CRHR1, LIPA, LMBR1, LMF2, LNX1, LRP11, LRP3, LRRC75A, LRRC75B, LRTOMT, LSM12, LSM5, LST1, LTK, LYPD1, LYRM2, LYSMD1, LYSMD4, MAGI3, MANF, MAOA,
MAOB, MAP1LC3A, MAP1LC3B, MAP1LC3B2, MAP2K5, MAP3K6, MAP6, MAPK3, MARCHF4, MCUB, MEA1, MEAF6, MED28, MED29, MED30, MED31, MEF2B, MEIS3, MEIS3P1, MEIS3P2, MEPCE, MEST, METTL1, METTL26, METTL27,
MFSD1, MFSD6, MGMT, MGST2, MICOS13, MIEN1, MISP3, MLEC, MMP15, MMP24, MOB2, MOB3A, MORN2, MPDU1, MPND, MRAP2, MRGPRE, MRNIP, MRPL13, MRPL23, MRPL28, MRPL3, MRPL33, MRPL43, MRPL44,
MRPL52, MRPL58, MRPS10, MRPS14, MRPS15, MRPS18A, MRPS2, MRPS21, MRPS34, MRPS6, MTAP, MTFR1, MTFR1L, MTHFSD, MTM1, MTOR, MTRFR, MTSS1, MTSS2, MTTP, MTURN, MVK, MXRA7, MYCBP, MYDGF,
MYPN, MYRIP, MZT1, NAA11, NAB1, NAGK, NCALD, NDUFA11, NDUFA13, NDUFA2, NDUFA3, NDUFB1, NDUFB2, NDUFB4, NDUFB7, NDUFS5, NDUFV3, NEK3, NFS1, NGFR, NINJ1, NIPSNAP3A, NIPSNAP3B, NKAIN1, NME1,
NME1-NME2, NME2, NME2P1, NME6, NMRK1, NOL12, NOL3, NOP10, NOS1, NOS3, NPHP1, NPNT, NQO2, NR1H4, NR2C2AP, NRAS, NRIP3, NSMF, NT5C, NTN1, NTN4, NTRK1, NTSR1, NUBP1, NUBP2,
NUDT1, NUDT8, NUP43, NXN, NXNL2, OAS1, OAZ2, OLFM1, OLFM4, OOEP, OPN3, OPRD1, OST4, OSTC, OSTF1, P2RX3, PABPC1L, PAGR1, PANK2, PANX1, PAOX, PAPOLA, PATL2, PAXX, PBDC1,
PCBD1, PCBD2, PCED1A, PCMT1, PCNX4, PCSK1, PCTP, PDCD5, PDGFRA, PDLIM5, PDZK1IP1, PEA15, PELP1, PEX11G, PEX16, PFDN1, PGPEP1, PGS1, PHF1, PHF23, PIGB, PIGK, PIGU, PIK3CD, PIK3IP1,
PIP5K1A, PIP5K1B, PIWIL2, PLA2G12A, PLBD2, PLCZ1, PLIN2, PLP2, PLPP2, PLPP4, PMVK, PNMA3, POLE4, POLR1D, POLR2H, POLR2K, POLR2L, POLR3K, POMGNT1, POMP, POP5, POPDC3, PPCS, PPFIA4, PPIL3,
PPP1R12C, PPP1R14C, PPP1R35, PPP2R3C, PPP2R5B, PPP3CB, PRCD, PRDX4, PREB, PRELID1, PRIM2, PRIMA1, PRIMPOL, PRKCI, PRKCZ, PRKN, PRMT2, PRORP, PRRC1, PRRG2, PRSS36, PRUNE2, PSEN2, PSMB1, PSMB10,
PSME2, PTDSS1, PTDSS2, PTGER2, PTGER3, PTRH1, PTS, PURA, QPCT, QPCTL, RAB11A, RAB24, RAB39A, RAB3B, RAB3D, RAB4B, RAB9A, RAC3, RACGAP1, RANGRF, RASSF6, RASSF7, RBIS, RBKS, RBM11,
RBM18, RBX1, RCC1, RCC1L, RCN1, REC114, REEP1, REEP5, RET, REXO2, RFK, RFLNA, RFLNB, RGS10, RGS12, RGS3, RHBDD3, RHEBL1, RIMS3, RMDN1, RNASEH2B, RNASEH2C, RNASEK, RNASEL, RNF11,
RNF41, ROM1, RPA3, RPF2, RPL37, RPL37A, RPL37AP8, RPL7L1, RPP14, RPS27L, RPSA, RPSA2, RRP7A, RRP7BP, RSPO1, RSPO4, RUFY2, RUMY1, RUMY2, RUMY3, RUMY4, RWDD1, S100A10, S100A11, S1PR3,
SAP18, SAR1A, SAXO2, SBSPON, SC5D, SCGN, SCN9A, SCO2, SCOC, SDF2L1, SDHAF4, SEC11C, SEC61G, SELENOH, SELENOV, SEM1, SENP8, SERF1A, SERF1B, SERF2, SERPINB1, SERPINB6, SERPINE2, SERPINF1, SGCB,
SGMS2, SH3BGRL2, SH3BGRL3, SH3GLB1, SHISA5, SILC1, SIRT6, SKAP1, SLC10A3, SLC10A4, SLC18A2, SLC18A3, SLC1A6, SLC25A1, SLC25A26, SLC25A27, SLC25A38, SLC25A39, SLC25A53, SLC29A1, SLC29A4, SLC2A6, SLC30A9, SLC35A1, SLC35A3,
SLC35B2, SLC35F2, SLC35H1, SLC39A11, SLC52A1, SLC52A2, SLC5A7, SLC6A15, SLC6A16, SLC6A3, SLC7A14, SLC9B2, SLCO3A1, SLIRP, SLN, SMCO4, SMIM10, SMIM10L1, SMIM10L2A, SMIM10L2B, SMIM12, SMIM26, SMIM30, SMPD1, SMTNL2,
SMYD2, SNCG, SNRNP25, SNRPN, SNTB1, SNTG1, SNURF, SNX21, SNX6, SOCS2, SPAG4, SPATA24, SPATS1, SPHKAP, SPNS3, SPR, SPSB2, SQLE, SRD5A3, SRI, SRP14, SRP9, SRR, SRXN1, STBD1,
STK32B, STMN2, STMP1, STOML1, STT3B, STUB1, SUMF2, SUPT20H, SURF2, SUSD2, SVIP, SWI5, SYCE2, SYCP3, SYNC, SYNGR3, SYNJ2BP, TACR3, TARBP2, TBC1D7, TCEA2, TCF25, TCTA, TEKT2, TEN1,
TFR2, TH, TIMCC, TIMM10B, TIMM13, TIMM17A, TIMM17B, TIMM22, TIMP2, TINF2, TLE2, TLE6, TM2D3, TMBIM4, TMEM114, TMEM117, TMEM120A, TMEM126A, TMEM128, TMEM132E, TMEM141, TMEM144, TMEM147, TMEM167A, TMEM176A,
TMEM176B, TMEM178A, TMEM181, TMEM183A, TMEM183BP, TMEM192, TMEM200A, TMEM202, TMEM208, TMEM238, TMEM242, TMEM248, TMEM256, TMEM41A, TMEM51, TMEM65, TMSB15A, TMTC2, TNFRSF21, TNFSF13B, TNMD, TOMM5, TOMT, TP53I11, TPBGL,
TPGS2, TPRG1L, TRAF3IP2, TRAPPC1, TRIM45, TRIM62, TRIQK, TRMT112, TRO, TRPC3, TRPM4, TRPV2, TRUB2, TSACC, TSEN15, TSLIG1, TSPAN17, TSPAN18, TSPAN31, TSPAN33, TSPAN6, TSR3, TTC34, TTC39A, TTC39C,
TTLL8, TTPAL, TUBB3, TUSC1, TXNDC17, TXNL4A, TXNRD2, UAP1, UBA6, UBE2A, UBE2D3, UBE2L3, UBE2L5, UBE2T, UBE2W, UBL4A, UBL5, UFC1, UFM1, UFSP1, UFSP2, UHMK1, UNC119, UQCC2, UQCC3,
UQCR10, UQCRH, UQCRHL, UROS, USE1, USF1, USP14, USP46, USP50, UTS2R, UXT, VEZT, VGLL3, VIL1, VKORC1, VMA21, VPREB1, VPS11, VPS36, VPS51, VPS53, VWC2L, WDR31, WDR70, WDR83,
WIF1, WIPI1, WNT11, YIF1A, YJEFN3, YKT6, ZAP70, ZAR1, ZCCHC17, ZDHHC6, ZHX3, ZIC1, ZIC4, ZNF121, ZNF136, ZNF267, ZNF333, ZNF419, ZNF670, ZNF773, ZNF836, ZNF841, ZNRD2, ZNRF2, ZSWIM7
